# BRD-K73500518

Organism: Homo sapiens
Source: Harmonizome dataset LINCS L1000 CMAP Chemical Perturbation Consensus Signatures
Set type: small molecule perturbation
Association: gene-small molecule associations by differential expression of gene following small molecule perturbation
Measurement: gene expression by L1000 assay

Increased expression (128):
- PSRC1 (proline and serine rich coiled-coil 1)
- TCEAL1 (transcription elongation factor A like 1)
- THAP12 (THAP domain containing 12)
- CPPED1 (calcineurin like phosphoesterase domain containing 1)
- MACROD1 (mono-ADP ribosylhydrolase 1)
- WSCD2 (WSC domain sialate O sulfotransferase 2)
- PPP4R1 (protein phosphatase 4 regulatory subunit 1)
- DIMT1 (DIM1 rRNA methyltransferase and ribosome maturation factor)
- FGF7 (fibroblast growth factor 7)
- FMO3 (flavin containing dimethylaniline monoxygenase 3)
- MMACHC (metabolism of cobalamin associated C)
- DPY19L4 (dpy-19 like 4)
- FAM50B (family with sequence similarity 50 member B)
- ARB2A (ARB2 cotranscriptional regulator A)
- SIRT5 (sirtuin 5)
- LEPR (leptin receptor)
- MRPS27 (mitochondrial ribosomal protein S27)
- HMGN4 (high mobility group nucleosomal binding domain 4)
- ZMYM4 (zinc finger MYM-type containing 4)
- APEX2 (apurinic/apyrimidinic endodeoxyribonuclease 2)
- WSB1 (WD repeat and SOCS box containing 1)
- NUP54 (nucleoporin 54)
- TRMT1L (tRNA methyltransferase 1L)
- HOXA10 (homeobox A10)
- CCNB1 (cyclin B1)
- TMEM223 (transmembrane protein 223)
- RYK (receptor like tyrosine kinase)
- PDSS2 (decaprenyl diphosphate synthase subunit 2)
- SOCS5 (suppressor of cytokine signaling 5)
- CAMKK2 (calcium/calmodulin dependent protein kinase kinase 2)
- TIA1 (TIA1 cytotoxic granule associated RNA binding protein)
- MTPAP (mitochondrial poly(A) polymerase)
- RFC4 (replication factor C subunit 4)
- ARHGAP22 (Rho GTPase activating protein 22)
- INTS3 (integrator complex subunit 3)
- LCMT2 (leucine carboxyl methyltransferase 2)
- DEPDC1 (DEP domain containing 1)
- TRIAP1 (TP53 regulated inhibitor of apoptosis 1)
- CDC7 (cell division cycle 7)
- NSL1 (NSL1 component of MIS12 kinetochore complex)
- ZBED5 (zinc finger BED-type containing 5)
- H2AX (H2A.X variant histone)
- ITGA8 (integrin subunit alpha 8)
- VEGFC (vascular endothelial growth factor C)
- PIGV (phosphatidylinositol glycan anchor biosynthesis class V)
- IL7 (interleukin 7)
- CCNB2 (cyclin B2)
- PUS7L (pseudouridine synthase 7 like)
- HMGXB4 (HMG-box containing 4)
- TRIM13 (tripartite motif containing 13)
- PARL (presenilin associated rhomboid like)
- CDKN2AIP (CDKN2A interacting protein)
- ZBTB22 (zinc finger and BTB domain containing 22)
- COA3 (cytochrome c oxidase assembly factor 3)
- RRAGB (Ras related GTP binding B)
- HAS2 (hyaluronan synthase 2)
- MRPL48 (mitochondrial ribosomal protein L48)
- DNAAF2 (dynein axonemal assembly factor 2)
- CUL5 (cullin 5)
- TAGLN (transgelin)
- KRAS (KRas proto-oncogene, GTPase)
- BCKDHB (branched chain keto acid dehydrogenase E1 subunit beta)
- FADD (Fas associated via death domain)
- CSTA (cystatin A)
- POLR2H (RNA polymerase II, I and III subunit H)
- UMPS (uridine monophosphate synthetase)
- LSM6 (LSM6 homolog, U6 small nuclear RNA and mRNA degradation associated)
- DCUN1D1 (defective in cullin neddylation 1 domain containing 1)
- FGF5 (fibroblast growth factor 5)
- MAGEF1 (MAGE family member F1)
- PFN2 (profilin 2)
- TRMT5 (tRNA methyltransferase 5)
- DDX47 (DEAD-box helicase 47)
- TOP2A (DNA topoisomerase II alpha)
- TMEM80 (transmembrane protein 80)
- LATS1 (large tumor suppressor kinase 1)
- RACGAP1 (Rac GTPase activating protein 1)
- KCNC4 (potassium voltage-gated channel subfamily C member 4)
- LRRC40 (leucine rich repeat containing 40)
- RMND5B (required for meiotic nuclear division 5 homolog B)
- SIX2 (SIX homeobox 2)
- MRPL2 (mitochondrial ribosomal protein L2)
- NHLRC2 (NHL repeat containing 2)
- MEA1 (male-enhanced antigen 1)
- TMCO6 (transmembrane and coiled-coil domains 6)
- HBD (hemoglobin subunit delta)
- AKIP1 (A-kinase interacting protein 1)
- ESRP2 (epithelial splicing regulatory protein 2)
- ZNF692 (zinc finger protein 692)
- FPGS (folylpolyglutamate synthase)
- SAMSN1 (SAM domain, SH3 domain and nuclear localization signals 1)
- ELP4 (elongator acetyltransferase complex subunit 4)
- AP1M2 (adaptor related protein complex 1 subunit mu 2)
- IGSF6 (immunoglobulin superfamily member 6)
- AURKA (aurora kinase A)
- MID1 (midline 1)
- APIP (APAF1 interacting protein)
- ZWINT (ZW10 interacting kinetochore protein)
- CYP2A13 (cytochrome P450 family 2 subfamily A member 13)
- SEMG2 (semenogelin 2)
- FPR1 (formyl peptide receptor 1)
- USP14 (ubiquitin specific peptidase 14)
- BANF1 (barrier to autointegration nuclear assembly factor 1)
- STX8 (syntaxin 8)
- TFAM (transcription factor A, mitochondrial)
- GREM2 (gremlin 2, DAN family BMP antagonist)
- POLD3 (DNA polymerase delta 3, accessory subunit)
- TMEM106B (transmembrane protein 106B)
- IFT46 (intraflagellar transport 46)
- ASB13 (ankyrin repeat and SOCS box containing 13)
- NIF3L1 (NGG1 interacting factor 3 like 1)
- KATNBL1 (katanin regulatory subunit B1 like 1)
- AASDHPPT (aminoadipate-semialdehyde dehydrogenase-phosphopantetheinyl transferase)
- KCNJ3 (potassium inwardly rectifying channel subfamily J member 3)
- PRR16 (proline rich 16)
- KLF5 (KLF transcription factor 5)
- KPNA3 (karyopherin subunit alpha 3)
- EXTL2 (exostosin like glycosyltransferase 2)
- THYN1 (thymocyte nuclear protein 1)
- B9D1 (B9 domain containing 1)
- CDC20 (cell division cycle 20)
- MAD2L1 (mitotic arrest deficient 2 like 1)
- DPM3 (dolichyl-phosphate mannosyltransferase subunit 3, regulatory)
- CYP7B1 (cytochrome P450 family 7 subfamily B member 1)
- RNLS (renalase, FAD dependent amine oxidase)
- CTCF (CCCTC-binding factor)
- TNIP3 (TNFAIP3 interacting protein 3)
- GEMIN6 (gem nuclear organelle associated protein 6)

Decreased expression (174):
BAG3, HSPA6, IQGAP1, HSPH1, ABHD4, DNAJB1, SEC31A, DDIT4, HSP90B1, AFF1, PRDX6, ATF4, HYOU1, AOC2, HMOX1, HERPUD1, P4HB, AHSA1, WNK1, SH3GL3, COPG1, MAFG, KRT2, SPAG9, L1CAM,
KIAA0513, GORASP2, ARHGAP32, TSC22D3, EEIG1, HPSE, DAP3, SMARCC1, SLC1A4, HSPA5, MKNK2, COL17A1, KLHL18, DNAJA1, GJC1, LDLR, ADGRG1, IARS1, OAZ1, HSPA4, ATF7IP2, DNAJC2, AGPAT4, MRPL18, DNAJB6,
PDIA6, XBP1, GPC4, SLC3A2, TUFT1, SH3BP5, PELI1, CRYBB2P1, TFG, ZNF473, CBX4, SDF2L1, ISG20, TCP1, RNF10, NPIPA1, OGA, DNAJB9, MBOAT7, EPRS1, SRP14, ZFAND5, IL2RG, TOB1, RACK1,
ULBP2, DNAJB4, RBBP6, KRT9, SEC61A2, SNRK, SLC8B1, CD5, BAMBI, PI4K2A, PSAP, DDX27, PDXDC1, MAFB, HLA-G, PLP1, RLBP1, ATXN2L, ACOT7, GLA, SSR4, HECA, NEDD9, IL1R2, MRTFA,
GCC1, IL36RN, MEF2A, FARP2, DUSP8, NELL2, KCNJ4, ENDOU, WHRN, PROSER1, ABL2, DNAJA4, P4HA2, HS3ST2, DYNC1H1, ATF3, SCD, SEMA4A, HPCAL1, ATP6V0C, EFNA1, OSER1, CYP46A1, RUFY2, KHDC4,
SEC61B, PITPNA, HTR4, TNFSF9, RMND5A, PSMD1, TMEM151B, SMPD3, PDCD4, UBAP2, TRIP12, SIK1, SLC26A6, SEL1L, CDKN1A, LORICRIN, GAL3ST1, KCNAB2, KRT1, SMOX, ZNF215, GRB10, TNNI3, EIF5B, PNP,
RSRC2, KLHL21, ZNF557, AACS, NCK2, ACAA1, SEPTIN6, CARS1, CDSN, OSBPL2, TTC21B, RGS2, RPGR, ANXA5, AKAP17A, PKD1P1, LRRC59, CLTB, UBE2H, CHST5, MYH7, IK, SLC4A3, TPH1
